CPC014 A549 6H-stk397047-10.0
Homo sapiens, Enrichr library LINCS L1000 Chem Pert

Set type: genes differentially expressed after treatment with a drug or compound
Resource: https://clue.io/

Up-regulated or higher (93):
ADGRE5, ADGRG1, ADH5, ADRA1A, ALMS1, ARHGAP12, ARHGAP26, ARHGAP33, ARID4B, ARL6IP1, ARSD, ATP5MJ, C11orf71, C2CD5, CALM1, CAST, CCDC59, CCL2, CD4, CD44, CD80, CNOT6, COCH, DICER1, EAF2,
EN1, EXOSC4, FBLN2, FN1, GJB3, HOMER2, ID4, IFNAR1, IL16, ITGA2B, ITGA8, ITGBL1, ITPR1, KBTBD11, KCNA3, KCNK15, KLHL26, KRT4, LRP3, LSM14A, MARS1, MSX1, NEU2, NPAS2, NPDC1,
NPEPL1, NPRL3, NRIP3, NUDT7, OSBPL7, PATJ, PID1, PKLR, POLR1HASP, PPFIBP2, PPIA, PPP1R7, PRCP, PRKCI, PRSS23, PSG3, PTPN21, RAMP2, REEP4, RFC5, RGS9, RPA1, RPL18, RREB1, SERPINB13,
SIGLEC8, SMYD3, SOS2, SPICE1, TAF6, TAPBPL, TGM2, TRIM13, VEGFA, WNT7A, WSB2, ZC3H7B, ZNF84, ZNF93, ZNHIT1, ZNRF4, ZP2, ZRSR2

Down-regulated or lower (45):
GABRA4 AHCYL2 CIB2 ASGR2 ADCK2 CENPM RBM6 TMCO1 CCDC33 GATA3 DKK3 AMBN LINC00574 CPS1-IT1 STAT5B CYP3A43 APOC4 ATP6V1E1 CCNF ABCF3 GTF2IRD1 RAB21 BICD2 AQP1 PIK3R4
RNH1 CENPE CCL18 BCL2 HEATR1 HCG4 ATG3 HADH DUSP4 CPS1 TMEM267 GAPDH GTF3A ERBB3 FAM114A2 AKR1C1 PRKAR1B SMNDC1 CACNB1 SATB1
